Gene list: Nafadotride
Species: Homo sapiens
Database: Enrichr library LINCS L1000 Chem Pert Consensus Sigs
Set type: genes differentially expressed after treatment with a drug or compound
Resource: https://maayanlab.cloud/sigcom-lincs/#/Download

Up-regulated or higher (245):
AAMDC, ABLIM3, ACSL4, ADAM10, ADIPOQ, ADIRF, AFF1, AHR, AIM2, AKR1B10, AKR1C1, AKR1C2, AKR1C3, ALG8, AMACR, ANGPT1, APOC1, ARHGAP17, AUH, AURKA, AVL9, AZU1, BANF1, BCL11A, BEX1,
BIK, BSG, C2CD2, C3, CA12, CA2, CALM3, CALR, CAMK2N1, CARMIL1, CCK, CCL2, CCN5, CCNF, CCNG2, CD180, CD1E, CD36, CDC20, CDH6, CDK14, CENPF, CHMP4A, CHPF2, CIAO3,
CITED2, CKAP2, CKS2, CLCA2, CLEC10A, CLU, CNOT4, CNTNAP2, COBLL1, COG2, COG7, COMMD4, CPB1, CPE, CR2, CRABP2, CRLF1, CRYBG1, CRYBG3, CST6, CSTA, CTNND1, CXCL9, DAB2, DCK,
DEF8, DEFB1, DEPP1, DIPK1A, DNAJA3, DPP4, DSP, E2F2, EIF4G1, ELANE, ENPP2, FABP4, FAM110B, FAM117A, FKBP9, FST, FXYD2, FZD4, GAL, GALNT6, GAS6, GLDC, GPER1, GPNMB, GPX3,
GRB2, GTPBP8, HACD2, HDAC9, HELLS, HLA-DOB, HLA-DQA1, HMGB1, HMGCS1, HOMER3, IFRD2, IGFBP5, IGFBP6, IGLL1, IGSF1, IL13RA1, INSM1, IPO13, IRS2, KCTD12, KIAA0753, KIF20A, KLK5, KLK7, KPNA2,
KRT14, KRT16, KRT17, KRT19, KRT6B, LGALS2, LIMA1, LSR, LYPD3, LYST, MAFB, MAZ, MED24, MKI67, MMD, MRPL58, MRPS16, MS4A3, MZB1, NBEA, NDRG1, NEK3, NELL2, NHERF1, NLK,
NPIPB3, NPTX1, NPY, NRIP1, NUSAP1, OBSL1, OPN3, OSBPL3, PAK1, PCLAF, PCSK2, PDE2A, PDZK1IP1, PEG10, PERP, PHACTR2, PI3, PIK3C2B, PKM, PLCB3, PLIN1, PLK1, PLVAP, PMM2, POLR2J2,
PPFIA1, PPL, PRC1, PRDX2, PRKAR2B, PRTN3, PSMD3, RAD23B, RARRES1, RETREG1, RGN, RMI1, RNASE2, RNH1, ROBO1, RRM2, S100A14, S100A7, S100A8, SCEL, SCGB2A2, SCGN, SELENOT, SERPINI1, SHROOM2,
SKAP2, SKP2, SLC1A3, SNRNP25, SOX15, SPATS2, SPEN, SPRR1B, SPTSSA, ST6GAL1, STK39, STMN2, STUB1, SULT1A1, SULT1C2, SUV39H1, SV2B, SYBU, TBL1XR1, TFEC, TG, TKT, TMEM106C, TMEM132A, TMSB15A,
TMT1A, TNC, TNFRSF11B, TOP2A, TPP1, TPSAB1, TPSB2, TRAPPC3, TXNIP, USP7, VAT1, VCAM1, VSNL1, WASL, WEE1, ZBED2, ZFP36L2, ZKSCAN1, ZNF395, ZWINT

Down-regulated or lower (248):
MYH11, DPYSL3, PELI1, CEACAM1, MT1H, SPAG16, INAVA, FLNA, CNDP2, COL21A1, SPATS2L, ANXA1, HOXD1, UGDH, FOLR1, HERC5, F3, OPHN1, MX1, ANXA10, DDX21, DLK1, IL11, LXN, TGFB1I1,
CDKN1B, TUBB2A, WLS, HPGD, TGFBR3, RHOBTB3, AGR2, CD81, PCOLCE2, ADORA2B, FCGR3B, TNNC2, PEG3, MLPH, SLC26A2, ETS1, MAGEA6, ZNF586, ACTG2, LAPTM5, LEFTY1, NES, DNAAF1, SYNM, AKT3,
ACSL5, SCD5, SLC39A8, ATP1A2, HMOX1, EPN2, MYL1, SCYL2, ELF3, CRISPLD2, EDNRA, DMBT1, EPCAM, SRGN, TUBB2B, ACTA2, OAS1, FXYD6, BCHE, TSPAN13, CLTC, MMP19, SLC30A1, F2RL1, NFATC3,
TCF21, MT1G, FAM107A, CAPN6, ZBTB10, RAMP1, SCGB1A1, GYPC, MT1E, FRZB, HOMER1, SFTPA2, LMCD1, RELB, PPM1F, SPARC, PRAME, ID1, COL18A1, ARG2, TLR4, PHYH, DUSP5, PLCE1, GADD45B,
FGFR3, PCSK6, TPPP3, KLRK1, ADGRF5, ZIC1, HSP90B1, GALC, RIPK2, RAB21, MGLL, IER5, GPM6A, ADGRG6, RASSF2, FOS, KLHL41, ZFP36L1, P2RX4, ATP10B, PELI2, LIMCH1, S100B, SRC, TNNC1,
WFDC1, PTGER2, BCL2A1, STK10, ITM2A, ALCAM, HEY1, TSPYL5, CSGALNACT2, MYBPC1, HSPA6, OAS2, DCHS1, DOCK4, IFIT1, TGM2, PDE4DIP, SCNN1A, PTCH1, EFHC1, SERBP1, CAST, GULP1, RNASET2, ZFPM2,
PROM1, QPCT, NTRK2, OGN, MTHFD2, CHST7, POLR2I, PHLDA1, ZBTB35, NAMPT, KRT20, ZNF587, BBOF1, GPX2, PRNP, FBP1, ISG20, PCDH9, MB, GPM6B, CYP4B1, NEBL, GNAS, SPRY2, SCUBE2,
NR4A3, ME2, UCP2, BGN, CSRP1, TCTN1, PDLIM3, MT1F, PLEKHA5, UGT2B28, VPS35, SORBS3, TUBB6, SRPX, CEACAM5, ESRP1, HMGCS2, CEP57, AQP9, ATP2B1, SLC16A6, PLA2G4A, PPP2R5E, MXRA7, PDGFRA,
DNAJB1, RUBCNL, S100P, WDTC1, ISG15, ADCY3, DNAJB6, NR4A1, MAGEA12, COL5A2, DCN, OLFM4, ATF4, ATF3, MICAL2, SLC37A4, PNMA1, TIMM9, PID1, PLPP2, MAGEA3, PON3, TRAF5, C5AR1, CLIC4,
CEACAM6, PDZRN3, SMAP1, PIP, HBB, ENO3, WIF1, TREM1, PWP1, SLC67A1, TSPAN8, DKK3, CKB, MLF1, EEF1A2, PODXL, FPGS, NMI, GCH1, FCN3, MT1M, PLAT, COL3A1
